BRD-K88510285_B675700.cdx_HCC515_24.0_h_0.04_um
Homo sapiens, Harmonizome dataset LINCS L1000 CMAP Signatures of Differentially Expressed Genes for Small Molecules

Set type: small molecule perturbation
Association: gene-small molecule associations by differential expression of gene following small molecule perturbation
Measurement: gene expression by L1000 assay

Increased expression (156):
NPC1 NFKBIA COL6A1 PNRC1 CD55 LAMC2 RNF19B SLC31A2 TREM1 CEACAM6 SPAG9 EAPP DUSP1 TXNL4B CXCL8 YPEL5 VCP CYLD TAC1 RELB BIRC3 COL1A1 RTCA SMIM7 AIM2
HSPA1A MMP7 STAM IL36G USP14 ISG20 HMOX1 CLDN8 KCMF1 DEFA4 ADAM8 SAT1 UCHL1 RIPK2 PRG2 PIK3CD OSER1 UBB HERPUD1 TNFAIP3 TNFRSF10B GRB10 SEC24A USP3 MLLT11
PKP1 CBR3 PBXIP1 SV2C IRF1 SFTPB LARP6 SELE HSPH1 OPTN SLC7A11 ASNS NEFM HECA WIPI2 S100P LTF AP1G1 SH3BGR EIF5 SERPINH1 KLHL24 PSAP CLU FXR1
MAN2B1 OSBPL2 NIBAN1 PSEN1 IGHMBP2 BSDC1 GHITM DHDDS ITCH HBP1 LEF1 P4HA2 AKAP17A TAX1BP1 ICAM1 PSMD12 KRT6A CCL20 MPPED2 CALCOCO2 ECPAS CYB5R1 SH3GLB1 HGS MIR22HG
BAG3 PAFAH1B1 PELI1 DNTTIP2 VCAM1 COL6A2 ADAM17 DNAJB2 WFS1 ATP2C1 GEM SLC2A6 LIN37 GABARAPL1 BIRC2 ZFAND5 TXNL1 IFRD1 DDIT3 ERP44 ME1 AKR1C2 UBAP1 UFD1 PSME4
NCF2 AKR1C1 LGALS8 HSPA6 1060P11.3 TNIP1 WIPI1 NEDD4L HSPA5 CYP1B1 MAP1LC3B DHRS2 LAMB3 GLA CXCL2 GOLGB1 SOD2 ARHGEF2 NFE2L1 MAFG ATF3 DNAJB6 AHSA1 RIOK3 CD4
DNAJB9 MICAL2 ABHD4 PPP1R15A PLEKHO2 FOSL1

Decreased expression (268):
TSPAN13, TSPAN4, GTSE1, NUP210, RBM3, RNASEH2A, UBE2S, CRIM1, PEBP1, FHL1, MYH10, GALNT12, PTN, AKAP7, CRIP2, SLCO1B3, FSTL1, PRSS23, PRR7, ESPL1, FAT4, ZWINT, ID4, DUT, CBR4,
ZCCHC24, CDC6, IFITM3, MARCKSL1, IGFBP4, MCM5, HMGB2, CBX5, COL4A3, DPYSL2, MYLK, LY6E, DNPH1, SPDEF, IMPA2, TMSB15A, SMAD6, HELLS, CARHSP1, CALD1, ANXA4, IFITM1, SRSF7, TYMS, NREP,
PIMREG, MTHFD1, TMEM106C, NT5E, CP, NDC80, DCK, TMPO, CCNF, RXYLT1, TMEM14A, MMD, IGFBP3, TSPAN12, CDC25B, SPC25, IDH2, SPRY1, RFC3, USP1, SLC1A1, DLGAP5, IGFBP5, TFDP1, ADARB1,
CENPA, NFIB, KIF18B, DDB2, C2CD5, ASF1B, CDKN2A, CA9, PRKCB, CDK4, NCAPD3, SIVA1, TRIP13, CFI, B3GNT1, TMEM47, MCM2, POLR2L, TUBB, E2F8, TNC, EZH2, CCND1, SULF1, NCAPG,
IMPDH2, HMGB1, LSM7, SHCBP1, NCAPD2, PECR, DAG1, KIF20A, MAD2L1, ELOVL6, HEG1, KIF23, RANBP1, BARD1, SKP2, SUV39H1, VRK1, POLE2, RBP1, HOXC6, ID1, RRM2, WEE1, DDAH1, REG3A,
LSM4, KIF4A, PCLAF, CCNE2, SOX4, NUCKS1, MCM3, NMU, MCM4, H2AX, CYBA, FBXO5, ICMT, CHRDL1, CXADR, CDK2, LIG1, AKR1C3, KANK2, LEPR, HADH, MFAP5, DTL, LIMCH1, LAGE3,
STMN1, SFRP1, LUM, PLAGL1, CKLF, HMGN3, PLK1, TPX2, ATAD2, ASRGL1, COLEC12, CFH, RPIA, SEPTIN11, SPON1, H2AC25, CCNA2, SRSF6, LMNB1, ADD3, MYBL2, RACGAP1, AKAP12, TGM2, OXTR,
SLC4A4, PCNA, SRSF2, DPYD, S100A4, TMEM109, CD320, ASPM, CPS1, REG1A, NNMT, SOBP, SPAG5, IGFBP7, DHFR, H2AZ1, SUCLG2, KIF11, IFITM2, FEN1, COQ2, TOP2A, CENPF, ITGB5, TOX,
RARRES1, GAS1, CD200, HMMR, GSTT1, CEBPD, NCAPG2, PDGFRA, CDKN2C, CRIP1, CHI3L1, LGALS1, BRCA1, BUB1, NTS, MCAM, NEK2, MPHOSPH9, KIF15, PTMA, POSTN, CDC7, HJURP, MXRA7, IGFBP1,
PPP1R3C, PBK, SEMA5A, NUSAP1, AURKB, BCHE, ADGRE5, FOXM1, CD24, MCM6, NETO2, PLSCR4, ITM2A, CEP55, HMG20B, FGFR3, GALE, RFC4, VCAN, GINS1, CAMK2N1, PTGIS, GNG11, LAMB1, NR2F1,
RBP4, DSCC1, CDK1, CDCA3, BIRC5, SEPHS1, SLC37A4, TRMT5, TK1, CCDC85B, HNMT, TPM1, MKI67, RHOBTB1, PRKDC, CENPU, NEIL3, LMNB2
